Gene set: PREX2
Species: Homo sapiens
Database: Harmonizome dataset LINCS L1000 CMAP CRISPR Knockout Consensus Signatures
Description: phosphatidylinositol-3,4,5-trisphosphate-dependent Rac exchange factor 2.  (NCBI Entrez Gene Database, 80243)
Link: https://ncbi.nlm.nih.gov/gene/80243
Set type: gene perturbation
Association: gene-gene associations by differential expression of gene A following perturbation of gene B
Measurement: gene expression by L1000 assay

Increased expression (249):
HS2ST1, SSBP2, KYNU, ANXA1, CD40, SNCA, KRT7, CYTH1, TM4SF1, SYNGR3, PRSS21, GNAS, CSGALNACT1, IFIT1, IFI44, SPOCK1, IFI6, KRT19, CNOT4, MT1G, PAN2, MT1X, ISG15, IFITM3, IFI27,
ID1, KRT15, KRT5, LYZ, L1CAM, EIF2S3, DPYD, MT1HL1, MXRA5, MX2, KRT17, PARP12, LPAR6, DKK1, GSTM3, MT1H, MT1F, PSCA, DHRS2, VCAN, EIF5A, ROBO1, ARG2, CLEC2B, TFPI,
ACTG2, OAS2, ID3, PRAME, MT2A, CPE, INAVA, MX1, KRT13, H2AC6, DLK1, SLC2A10, KCNJ15, PDGFC, CSTA, SST, QPRT, F3, IFITM1, CNR1, NDN, IFI44L, RTP4, CFD, MAL,
IFRD2, PLK2, CHST15, RELB, COCH, PCP4, DNAJC6, CSRP3, GBP2, MARCKSL1, CRIP1, MYO1C, ATP6V1D, PROM1, IFIT3, CASP10, KRT23, CST1, CYRIA, BST2, SP100, ZBED2, CPS1, RCBTB2, LGALS13,
SOX9, GABRP, EFNA1, MKNK2, IRF9, MAGEA3, MICB, KRT6A, HHEX, SLC12A8, PLCB1, CYP1B1, KCNJ16, GNAI1, TNFSF10, ARHGEF3, METRN, CXADR, STAT1, PDE8B, S100A2, POU2AF1, SH3GLB1, HSPA1A, IRAK3,
MMP7, KRT81, KRT6B, SPRR3, HERC6, PPM1H, CST4, OAS1, SERPINB2, HNMT, LIMK2, ZNF185, AKAP8, FAIM, PSMB8, FGF13, SNX10, ATP2B1, KRT14, IFI16, MDFIC, GALC, GSDME, IRF7, AK4,
HMGN3, SCAND1, LY75, NMU, CXCL5, STATH, ALOX5, DGUOK, ALCAM, SELENOP, HACD1, LMO2, RRAS2, CD36, UBE2L6, ELF1, ACTB, ACSS3, VSNL1, CAMK2N1, CX3CL1, AFP, MCTP1, MAGEA12, TXLNA,
HEY1, UXT, FLNA, CCK, MCUB, PAK1, TRIM29, RNASET2, DKK3, MMD, LY96, TM9SF3, CDKN1A, COL11A1, MBOAT2, CHST2, F5, FUT9, FN1, ZNF652, ATP6V0E2, CHPT1, HLA-B, NCF2, CRISPLD2,
DIO1, DAP, IL1RAP, GALNT7, GAD1, NRCAM, LPIN1, CLDN1, TACSTD2, ITGA6, MT1E, MUC5AC, SLC22A4, SPATS2L, VTCN1, APOBEC3A, COL18A1, NEU1, H2BC12, AKR1B10, CACNA2D3, ERAP1, TRIM16, IFIH1, TGFA,
SLC24A3, PKIA, FDX1, SCN3A, PRKCA, MS4A1, CCNA2, LRRC8D, FHL1, SGK1, WWC1, ZZZ3, H2BC5, DDX60, S100A10, SP140L, GOLGA8A, COL5A2, INHBA, KLF11, ASCC1, KLK11, TGFBI, CADM1

Decreased expression (250):
FIS1, JMJD6, HPGD, TFF3, AGTR1, ZDHHC6, PDHX, RGS1, SPRED2, STAT3, RRAGA, LPAR1, ADH1B, CYB5A, CHI3L1, CST7, ZBTB20, AGR2, CDH1, SLC26A2, HMGB3, PCK1, HILPDA, SLC26A3, EGR3,
PSMD4, CLIC5, TIMP3, SPTAN1, HOPX, SPRY2, ARG1, TRRAP, SFRP4, SLC39A6, AK1, TSPAN13, ATP5MF, PHLDA2, ANP32E, KRT20, CIT, SPON2, APMAP, ADGRF5, MAP7, ELOVL5, EHF, CTBP2, ENPP2,
ELN, PKP2, SLIT2, STK10, MCM7, NCAPD3, RUFY3, ATP8B1, LAMP5, PLA2G2A, SCGB1D2, FXYD6, SCD5, NAT10, SEMA6A, LRIG1, CEACAM1, ECI2, UGT2B17, NPY1R, TYROBP, POLR2J, TPGS2, COPS6, ELOVL2,
PNKP, SCGB2A2, PBK, CKS2, AUTS2, ARHGAP19, ECHDC2, CHD1L, EPCAM, ANO1, DSC1, FASN, LGR4, PIN1, SPARCL1, UGCG, FBN2, TTC39A, DNM1, GSTA4, NARF, JAM3, LORICRIN, GINS2, UBA1,
FGFR1, AZGP1, ARID1A, PDGFRL, DACH1, PDZK1, GEM, MAFF, CTSW, AKAP9, EMP2, POP7, KCNE4, NR3C2, CEACAM6, FAR2, ABCC4, CLCA1, RNASE1, NDUFB6, C4BPA, CLDN4, MXRA7, GPA33, SYNE1,
BANK1, LPXN, PRKAR2B, ARHGEF10, OTUB1, RGS5, AKR1B1, KRT2, BMPR1A, ATP2C2, FBLN5, RAPSN, PANK3, ABCA8, FABP1, PTOV1, AP2S1, ANKRD11, ESRP1, DBF4, SNRNP70, CD320, PON2, XPO7, TAF6,
RPRD2, DNASE1L3, ECT2, VEGFA, CPB1, STK17A, P2RY14, CTSK, NRN1, CLC, SOD3, LCE2B, PIR, NAV3, ALOX5AP, TOX3, RUFY2, ZG16, NDRG2, PGAM1, ABCA2, ELP5, MYB, TNS1, SNRPB,
SETBP1, SPRY4, PAMR1, SCAF4, MRPL16, AOC1, SPON1, ITPR3, C3, TUBB2A, MEA1, SCGB2A1, GSTT2, AREG, IGFBP4, COL4A3, BAG1, IL20RA, MBL2, FBXW12, PLIN2, ASCL1, ESR1, PTCH1, ITGBL1,
BIRC3, RPL10, CEACAM5, CHORDC1, CCL19, HPGDS, IGFBP6, ZNHIT1, GINS1, TARP, LSM4, DYNLL1, PSMD13, EPHB3, VPS13A, SRRT, LONP2, PRG2, LGR5, FXYD1, RNF24, HAGH, RAB1B, NAT1, PUM3,
ARPC1A, IMPA2, TMEM47, PEX7, SCD, RETN, ATP2B4, APIP, WDR7, BATF3, ENPP4, CALCA, NDEL1, CEACAM7, VPS45, SNRNP25, INSM1, IL7R, FCGRT, DYNC1H1, PAK1IP1, TRAPPC2L, CYP2B6, CD177, SSRP1
